Organism: Homo sapiens
Source: Enrichr library HDSigDB Human 2021
Set type: gene signatures collected for Huntington's disease research
Resource: https://www.hdinhd.org/

Genes (41):
SCUBE2 IFITM1 TEK HIF3A SLFN5 SLFN12L LGALS9C MNDA PYHIN1 RASL11A GBP4 IFI44 SERPINB6 PIEZO1 NOS2 LGALS9 IRGM UNC45B IFIT1B IFITM2 ICAM1 IFIT1 GBP7 NLRC5 IL2RG
ELN SLC40A1 OAS1 ZBP1 ANGPT2 PHF11 USHBP1 IFITM3 SLC38A5 OAS2 DPP4 TBX1 CD93 IRF7 SLFN12 LGALS9B

Set: Differentially Expressed Genes In HdhQ111 Mice Treated With Htt ASOs Vs Control GSE97101
Study: GSE97101
